Organism: Homo sapiens
Source: Enrichr library Drug Perturbations from GEO
Set type: genes differentially expressed after treatment with a drug or compound
Resource: http://www.ncbi.nlm.nih.gov/geo/

Up-regulated or higher (208):
ACTB, ACTG1, ADNP, ADRM1, ARPC5L, ASNS, ATAD2, ATF4, ATP5F1A, ATP5MF, BRD8, CBX3, CCN2, CCNB1, CCT2, CCT3, CCT4, CCT6A, CD9, CDK2AP1, CHCHD2, CKB, CKS1B, CKS2, CLNS1A,
CMPK1, COX7A2, COXFA4, DCP2, DDX5, DNAJA1, DUSP6, EEF1A1, EEF1D, EEF1G, EIF3D, EIF3I, EIF4A1, EIF4A2, EIF4G2, EIF4H, EIF5, EMG1, ERCC1, FABP5, FAU, FHL1, FTH1P5, FTL, GAGE12E,
GAGE12I, GAGE3, GAGE5, GAGE8, GPI, GTF2B, H2BC12, H3-3B, H4C3, HMGB2, HMGN2, HMMR, HOXC6, HSP90AA1, HSP90AB1, HSPA1A, HSPA8, HSPE1, IARS2, IER2, IMPA1, IMPDH2, JPT1, LDHA, LOC728825,
LRIF1, MAGEA12, MAGEA3, MAGEA5P, MAGEB2, MARCHF7, MEA1, MIF, MKNK2, MMADHC, MORF4, MORF4L2, MRPL49, MT2A, MTHFD2, MYL12A, NCAPG, NDUFA1, NDUFAB1, NDUFB1, NFE2L2, NME1, NME1-NME2, NONO, NUCLEOLIN,
NUP153, PABPC1, PARK7, PCBP1, PEX2, PIGP, POLR2F, POLR2I, PPIA, PPID, PPP1R11, PPP2CA, PRAME, PRDX1, PROCR, PRR13, PSMB1, PTBP1, PTGES3, RAC1, RACK1, RAN, RBM4, RHOA, RHOB,
RPL10, RPL12, RPL22, RPL23A, RPL24, RPL27, RPL27A, RPL29, RPL3, RPL32, RPL35, RPL36, RPL36A, RPL37, RPL39, RPL4, RPL41, RPL6, RPL8, RPL9, RPLP1, RPS13, RPS14, RPS14P3, RPS15,
RPS15A, RPS16, RPS18, RPS19, RPS2, RPS20, RPS23, RPS24, RPS27, RPS29, RPS3, RPS3A, RPS5, RPSA, RRM2, SCARF1, SERF2, SETP4, SLC25A5, SLC25A6, SMC4, SNAPC1, SNRPG, SPP1, SREBF1,
SRRT, STIP1, SUMO3, SYNGR3, TDRD12, TFPI2, TFRC, TIMP1, TMBIM6, TMSB10, TOMM7, TPT1, TRMT112, TRMT5, TSG101, TUBA1B, TUBA1C, TUBB, TUBB3, TXNRD1, UBA52, UBE2C, UBE2S, UBL5, UCHL1,
UQCRFS1, USP1, VASP, VDAC2, XAGE1B, XPO1, ZNF302, ZWINT

Down-regulated or lower (392):
ABCC4, ACADM, ACAT1, ACAT2, ACOT7, ACSL4, ACTN1, ADAM9, ADK, ADRB2, AGL, AHNAK2, AMD1, AMOTL2, ANKRD27, ANXA1, ANXA2, AP1S2, AP3S1, APP, ARL5A, ARMC1, ASAP2, ASPH, ATOX1,
ATP1A1, ATP1B1, ATP1B3, ATP5F1C, ATP5MC1, ATP5ME, ATP5MJ, AXL, B2M, BAG3, BCAR3, BCCIP, BET1, BEX3, BLOC1S5, BNIP3, C19orf53, C1QBP, C2CD5, C6orf62, CALM2, CAPN2, CAPZA1, CAV1, CAV2,
CBX1, CCDC59, CCDC86, CCN1, CCNC, CCNG1, CCNH, CD2AP, CD63, CDC123, CDK4, CDKN3, CEBPG, CEP170, CETN3, CHCHD3, CISD1, CNBP, CNN3, CNOT7, COA3, COPB1, COPS3, COPZ1, COX5A,
COX6C, CPNE3, CRIM1, CTAG1A, CTBP1, CTBP2, CTCFL, CTNNAL1, CTSC, CUTA, CYB5A, CYFIP1, DAZAP1, DBF4, DBI, DCAF6, DDAH1, DDIT4, DDX39A, DENR, DERA, DHFR, DNAAF5, DNAJB6, DPY30,
DRAP1, DSTN, DTL, DUSP5, DYNC1H1, EBNA1BP2, ECI2, EEF1E1, EHD4, EID1, EIF1AX, EIF3CL, EIF3G, EIF3L, EIF6, ELK3, EMC2, EMP1, ENO1, ERBIN, ERGIC2, ERH, ETFA, F2R, FAM120A,
FAM3C, FBL, FBXO5, FKBP3, FLNC, FOSL1, FRG1, FRYL, G0S2, GADD45A, GCSHP5, GGCT, GGH, GINS1, GLDC, GLRX2, GLRX5, GMNN, GNG10, GNG5, GOT2, GSTO1, GTF2IP1, HAT1, HDAC2,
HIF1A, HIKESHI, HINT1, HLTF, HMGA2, HNRNPA1L2, HNRNPA2B1, HNRNPD, HNRNPH2, HPCAL1, HPRT1, HS3ST3A1, HSD17B4, HSP90B1, IARS1, ID1, ID3, IDH1, IFITM3, IFT57, INPP5A, IRAK1, ISOC1, ITGA6, ITGAE,
ITM2B, ITPRID2, JAK1, KCTD3, KPNA3, KTN1, LAP3, LAPTM4B, LASP1, LIPA, LRRC47, LRRC59, LSM6, LSM7, LYPLA1, MAD2L1, MAPKAP1, MARCKS, MCM3, MCM6, MDH1, MIR21, MRPL13, MRPL18, MRPL19,
MRPL33, MRPL34, MRPS10, MRPS28, MSMO1, MSN, MTCH2, MTERF3, MTHFD1, MTIF2, MYBL1, MYC, MYH10, MYOF, NAA50, NACA4P, NBPF10, NBPF15, NDUFAF4, NDUFB4, NHP2, NOP10, NOP53, NPTN, NRIP1,
NSA2, NT5C2, NXN, OAT, OLA1, PA2G4, PABPC3, PABPC4, PAK1IP1, PAM, PBX3, PCNA, PDCD5, PDIA3, PDIA6, PEG10, PEPD, PERP, PFN1, PHB1, PITPNC1, PKM, PKP4, PLAC8, PLAU,
PLAUR, PLP2, PLS3, POLR1G, POM121C, PON2, POP5, PPA1, PPA2, PPP1CC, PPP2R5C, PPP2R5E, PRDX6, PRKDC, PRSS23, PSMB7, PSME2, PSMG1, PSMG2, PTMAP5, PTPRO, PTX3, R3HDM1, RACGAP1, RAD51AP1,
RAP1A, RAP2B, RARS1, RBM3, RCN1, RCN2, RDH14, REXO2, RHOC, RIDA, RLIM, RNASEH2A, RNF11, RNF7, RPL10A, RPL13AP6, RPL21, RPL26, RPL34, RPL36AL, RPL7, RPN2, RPS26, RPS27A, RTN4,
RTRAF, RWDD1, S100A11, SACS, SCD, SCP2, SDCBP, SDHAF3, SEC11A, SEC14L1, SEC61G, SELENOF, SEPHS2, SEPTIN10, SEPTIN2, SEPTIN7, SERBP1, SERINC1, SERP1, SERPINB6, SERPINE1, SF3B5, SIPA1L3, SLC25A13, SLC25A24,
SLC25A32, SLC38A2, SLK, SMAP1, SMS, SMURF2, SNRPB2, SNX3, SNX7, SPRY2, SRP14, SRP19, SSBP1, STK39, STX8, SUMO4, SYNCRIP, SYPL1, TBCA, TCEAL1, TCEAL4, TCEAL9, THOC7, TIMCC, TIMM8B,
TIPARP, TM4SF1, TMA7, TMED5, TMEM123, TMEM131, TMEM147, TMEM14B, TMEM158, TMEM243, TOP1, TOP2B, TPD52, TPM1, TPRKB, TRA2B, TSC22D1, TSPYL1, TTC3, TTF2, TUBA1A, TWF1, TXN, UAP1, UBE2B,
UBE2V2, UGCG, UGP2, UQCRH, USP32P2, USP9X, VAMP7, WLS, WWP1, XPOT, YWHAQ, ZFAND1, ZFP30, ZFP36L1, ZNF706, ZNHIT1, ZNHIT6

Gene list: azacitidine DB00928 human GSE29077 sample 2542
Study: GSE29077
